Organism: Homo sapiens
Source: Enrichr library LINCS L1000 Chem Pert
Set type: genes differentially expressed after treatment with a drug or compound
Resource: https://clue.io/

Up-regulated or higher (63):
- A2M (alpha-2-macroglobulin)
- ACKR3 (atypical chemokine receptor 3)
- AKR1C2 (aldo-keto reductase family 1 member C2)
- AOC3 (amine oxidase copper containing 3)
- APOLD1 (apolipoprotein L domain containing 1)
- ASPN (asporin)
- ATP9A (ATPase phospholipid transporting 9A)
- BHLHE41 (basic helix-loop-helix family member e41)
- BST2 (bone marrow stromal cell antigen 2)
- CCL19 (C-C motif chemokine ligand 19)
- CHRDL1 (chordin like 1)
- CHST15 (carbohydrate sulfotransferase 15)
- CLEC3B (C-type lectin domain family 3 member B)
- COL14A1 (collagen type XIV alpha 1 chain)
- COX7A1 (cytochrome c oxidase subunit 7A1)
- CRYAB (crystallin alpha B)
- CTSK (cathepsin K)
- CXADR (CXADR cell adhesion molecule)
- DCN (decorin)
- DENND2D (DENN domain containing 2D)
- DHDDS (dehydrodolichyl diphosphate synthase subunit)
- EPHA3 (EPH receptor A3)
- FRZB (frizzled related protein)
- GPRC5A (G protein-coupled receptor class C group 5 member A)
- HOOK2 (hook microtubule tethering protein 2)
- HOXA5 (homeobox A5)
- HSPG2 (heparan sulfate proteoglycan 2)
- IFI44L (interferon induced protein 44 like)
- KRT13 (keratin 13)
- KRT23 (keratin 23)
- LUM (lumican)
- MAGEA12 (MAGE family member A12)
- MAGEA3 (MAGE family member A3)
- MAGEA6 (MAGE family member A6)
- MGP (matrix Gla protein)
- MYH11 (myosin heavy chain 11)
- MYO5C (myosin VC)
- NDRG1 (N-myc downstream regulated 1)
- NPIPB3 (nuclear pore complex interacting protein family member B3)
- NPY1R (neuropeptide Y receptor Y1)
- NR2F1 (nuclear receptor subfamily 2 group F member 1)
- NR4A2 (nuclear receptor subfamily 4 group A member 2)
- PAN2 (poly(A) specific ribonuclease subunit PAN2)
- PECAM1 (platelet and endothelial cell adhesion molecule 1)
- PIP (prolactin induced protein)
- PPL (periplakin)
- PRKCH (protein kinase C eta)
- ROBO1 (roundabout guidance receptor 1)
- S100P (S100 calcium binding protein P)
- SCD (stearoyl-CoA desaturase)
- SERPINF1 (serpin family F member 1)
- SLC12A2 (solute carrier family 12 member 2)
- SLC6A14 (solute carrier family 6 member 14)
- TACSTD2 (tumor associated calcium signal transducer 2)
- TCIM (transcriptional and immune response regulator)
- TGM2 (transglutaminase 2)
- TIMP3 (TIMP metallopeptidase inhibitor 3)
- TMEM47 (transmembrane protein 47)
- TRIM29 (tripartite motif containing 29)
- UGT2B28 (UDP glucuronosyltransferase family 2 member B28)
- USP6NL (USP6 N-terminal like)
- VCAM1 (vascular cell adhesion molecule 1)
- VWF (von Willebrand factor)

Down-regulated or lower (28):
MYBL1 MBP NT5E TXNIP DKK1 TFPI2 POLE2 EREG SUCLG2 ITGA6 ENC1 APLP2 TSPAN5 S100A10 SERPINE1 SGK1 LAPTM4B CHST2 MET SPP1 SERPINB2 RFC2 CA12 RHOBTB3 GFAP
ZWINT ZNF217 AOC1

Gene list: LJP005 HS578T 24H-PF-431396-0.12
